# Cell-essential genes in a CDC34 (UBE2R1)/UBE2R2 mutant background in NALM-6, Mutation: CDC34 (ETG997)/UBE2R2 (ETG54926) Double KO

Organism: Homo sapiens
Source: BioGRID ORCS
Library: Extended Knockout Library (EKO) (CRISPRn, knockout, Cas9)
Format: Pool, negative selection
Genes scored: 19033
Analysis: RANKS
Hit criterion: Score.3 (FDR) < 0.05
Study: Hill S (2019), PMID 31868589

Hits (1):
- UBE2G1 (ubiquitin conjugating enzyme E2 G1): RANKS score -4.08

Cells: NALM-6 (Pre-B Acute Lymphoblastic Leukemia Cell Line)
Setup: Timecourse, 14 Days, Mutation: CDC34 (ETG997)/UBE2R2 (ETG54926) Double KO
Phenotype: cell proliferation
